BRD-K05331696_-666_HEPG2_6.0_h_10.0_um
Homo sapiens, Harmonizome dataset LINCS L1000 CMAP Signatures of Differentially Expressed Genes for Small Molecules

Set type: small molecule perturbation
Association: gene-small molecule associations by differential expression of gene following small molecule perturbation
Measurement: gene expression by L1000 assay

Increased expression (72):
1060P11.3, ABCA1, ABHD4, ADM, AKR1C1, AKR1C2, AREG, ASNS, BAG3, C1QA, CA12, CADM1, CALML3, CD93, CHAC1, CHI3L1, CLEC2B, CORO1A, CX3CR1, CXCL13, CXCL9, DDIT3, DDIT4, DIO2, DNAJB1,
DUSP2, EGFL6, EGR1, EGR2, EIF5, FOSL1, FTH1, GCLM, HEY1, HMOX1, HOPX, HSPA1A, HSPA6, HSPA8, ID1, IDO1, IFRD1, IGL, KRT18, LAMP3, LOX, MMP11, MMP2, MN1, NEBL,
NRCAM, NTS, PLEKHM1, PPBP, SCGB1D2, SCGB2A1, SERPINA1, SERPINB3, SERPINE1, SFN, SLC2A1, SLC38A1, SLC7A11, SNX7, SPRR1A, SPRR3, SRGN, TRIB1, TRIB3, TXNRD1, VWF, WARS1

Decreased expression (47):
ADAMTS1, ALDOB, ARID5B, BLNK, CASP2, CHL1, CPS1, CSGALNACT1, CYP1B1, DHCR24, DUSP10, EPHA3, FASTKD5, FOXC1, FUT4, FZD7, GATM, GPC4, GRB14, HHEX, HOXC6, IFI44, IFI44L, IFI6, IGFBP2,
IGFBP5, KCTD12, KDELR2, KNG1, LEPR, MAOA, MARCKSL1, MRPS2, MSH6, NFIB, NR2F2, OAT, PDK4, PROM1, SERPINE2, SFRP1, SORD, SOX4, SRPX, SRSF7, TGFBR3, TRIM22
